BRD-K07303502_Arachidonyl trifluoro-methyl ketone_HCC515_24.0_h_80.0_um
Homo sapiens, Harmonizome dataset LINCS L1000 CMAP Signatures of Differentially Expressed Genes for Small Molecules

Set type: small molecule perturbation
Association: gene-small molecule associations by differential expression of gene following small molecule perturbation
Measurement: gene expression by L1000 assay

Increased expression (64):
- 1060P11.3
- ALAS1 (5'-aminolevulinate synthase 1)
- ANK3 (ankyrin 3)
- AQP3 (aquaporin 3 (Gill blood group))
- ARHGEF2 (Rho/Rac guanine nucleotide exchange factor 2)
- ARMCX3 (armadillo repeat containing X-linked 3)
- ARMCX6 (armadillo repeat containing X-linked 6)
- ASNS (asparagine synthetase (glutamine-hydrolyzing))
- CADM1 (cell adhesion molecule 1)
- CCPG1 (cell cycle progression 1)
- CD55 (CD55 molecule (Cromer blood group))
- CLC (Charcot-Leyden crystal galectin)
- CRYAB (crystallin alpha B)
- CTSL (cathepsin L)
- CYB5R1 (cytochrome b5 reductase 1)
- CYLD (CYLD lysine 63 deubiquitinase)
- CYP1B1 (cytochrome P450 family 1 subfamily B member 1)
- DDIT3 (DNA damage inducible transcript 3)
- DNAJB9 (DnaJ heat shock protein family (Hsp40) member B9)
- F2RL1 (F2R like trypsin receptor 1)
- FOSL1 (FOS like 1, AP-1 transcription factor subunit)
- GABARAPL1 (GABA type A receptor associated protein like 1)
- GADD45A (growth arrest and DNA damage inducible alpha)
- GULP1 (GULP PTB domain containing engulfment adaptor 1)
- HMOX1 (heme oxygenase 1)
- HSPA13 (heat shock protein family A (Hsp70) member 13)
- HSPA6 (heat shock protein family A (Hsp70) member 6)
- HTATIP2 (HIV-1 Tat interactive protein 2)
- IFI27 (interferon alpha inducible protein 27)
- IFIT1 (interferon induced protein with tetratricopeptide repeats 1)
- IGF2BP2 (insulin like growth factor 2 mRNA binding protein 2)
- JMJD1C (jumonji domain containing 1C)
- KLHL24 (kelch like family member 24)
- LAMP2 (lysosome associated membrane protein 2)
- MAFG (MAF bZIP transcription factor G)
- MAP1LC3B (microtubule associated protein 1 light chain 3 beta)
- MIR22HG (MIR22 host gene)
- MLLT11 (MLLT11 transcription factor 7 cofactor)
- MSRB1 (methionine sulfoxide reductase B1)
- NEFL (neurofilament light chain)
- NIBAN1 (niban apoptosis regulator 1)
- NPC1 (NPC intracellular cholesterol transporter 1)
- NRBF2 (nuclear receptor binding factor 2)
- P4HA2 (prolyl 4-hydroxylase subunit alpha 2)
- PBXIP1 (PBX homeobox interacting protein 1)
- PPP1R15A (protein phosphatase 1 regulatory subunit 15A)
- PSAP (prosaposin)
- RAD9A (RAD9 checkpoint clamp component A)
- RAPGEF2 (Rap guanine nucleotide exchange factor 2)
- RIOK3 (RIO kinase 3)
- RIT1 (Ras like without CAAX 1)
- SEC24A (SEC24 homolog A, COPII component)
- SECISBP2L (SECIS binding protein 2 like)
- SH3BGR (SH3 domain binding glutamate rich protein)
- SLC31A2 (solute carrier family 31 member 2)
- SLC7A11 (solute carrier family 7 member 11)
- SPP1 (secreted phosphoprotein 1)
- TIPARP (TCDD inducible poly(ADP-ribose) polymerase)
- TPP1 (tripeptidyl peptidase 1)
- TUBB2B (tubulin beta 2B class IIb)
- TUFT1 (tuftelin 1)
- UCHL1 (ubiquitin C-terminal hydrolase L1)
- ZFP36 (ZFP36 zinc finger CCCH-type)
- ZNF91 (zinc finger protein 91)

Decreased expression (171):
AGR2, AHCY, AKR7A2, ASF1B, ASPM, ATAD2, AURKA, AURKB, BIRC5, BUB1, BZW2, C3, C5, CALD1, CAV1, CCDC85B, CCL2, CCNA2, CCNB1, CCND1, CCNF, CD44, CDC20, CDC25A, CDC45,
CDK1, CENPA, CENPF, CENPM, CENPU, CEP55, COL3A1, COL4A1, COL4A2, CXCL9, DHFR, DLGAP5, DNMT1, DTL, DUSP4, DUT, E2F8, ENC1, EZH2, FABP5, FANCI, FASN, FBL, FEN1, FGA,
FGFR3, FOXM1, GAS1, GINS1, GPI, GTSE1, H2AZ1, HADH, HEG1, HJURP, HMGB2, ICMT, IGFBP3, IGFBP4, IGFBP7, IGL, IMPDH2, ITGB3BP, ITM2A, KAZN, KIF11, KIF15, KIF18B, KIF20A, KIF4A,
KPNA2, KRT7, KRT8, LIG1, LIMCH1, LMNB1, LMNB2, LUM, MAD2L1, MCM2, MCM3, MCM4, MCM5, MCM6, MCM7, MKI67, MLPH, MMD, MMP12, MTHFD1, MUC1, MUC16, MXRA7, MYBL2, MYC,
MYCBP, NCAPG, NCAPG2, NCAPH, NEK2, NME1, NNMT, NR2F1, NUP85, NUSAP1, PAFAH1B3, PCLAF, PCNA, PDE4B, PEBP1, PLAAT4, PLK1, PON2, PPIH, PRC1, PRKCH, PTGIS, PTTG1, PUS7, RACGAP1,
RARRES1, RBP1, RFC2, RFC3, RPIA, RRM1, RRM2, S100A4, SAC3D1, SCARB1, SEPTIN11, SERPINE2, SFRP1, SLC16A3, SLC2A4RG, SLC4A4, SMC4, SORD, SOX4, SPC25, SPDEF, SRSF7, STMN1, SUB1, SUCLG2,
SULF1, TARBP1, TGM2, TIMELESS, TK1, TMEM97, TNS3, TOP2A, TPM1, TPX2, TRIB2, TRIP13, TRMT5, TSPAN12, TSPAN8, TUBB, TUBG1, TYMS, USP1, VCAN, ZWINT
